Organism: Homo sapiens
Source: Enrichr library HDSigDB Human 2021
Set type: gene signatures collected for Huntington's disease research
Resource: https://www.hdinhd.org/

Genes (30):
CALM1, RGS4, VAMP1, NELL1, MAP2, CNTN1, FGF12, MAP1B, TUSC3, ACAN, CDC42, RASGRF1, SCN2A, PCSK1, PER2, CCKBR, NEFL, PDE6H, ATP2B2, GRIA3, TAC1, PAK1, AAK1, SEPTIN6, PCP4,
CAP2, ALDH1A1, VGF, CRYM, FGF7

Gene set: Genes Down-Regulated In Frontal Cortex Of Alzheimer Disease Patients PMID17052803
Study: PMID:17052803
